Organism: Homo sapiens
Source: CM4AI KOLF21J CRISPRi Gene Perturbation Atlas, Harmonizome

Up-regulated genes (202):
CEND1 TRIM74 MS4A13 CREB3L3 PRR4 ZG16B P2RY2 ART4 NANOS3 MLN PHF24 IL5 SLC45A2 SCARA5 ZMYND10 C1QTNF9B TDRD1 HSP90B1 A3GALT2 NRROS ADAMTS1 GDF9 APLNR PANO1 TUBE1
SSTR3 MLC1 MEGF10 R3HDML ACTA1 EPO OSTN PCDHB6 NPIPB8 S100A1 CFP SPDYC SLX1B CLCF1 NUDT6 GJB7 CHRNA1 CDK2 C7orf57 H3C13 TMEM45B EVI2A ARMS2 C2orf78 MRGPRX3
SAMD5 TRIM7 MAP3K19 SRF DCAF4L2 PLA2G1B FOXC1 CRYGA PCDHA2 PPBP CXCR5 HSD3B7 GSDMC RUNX1T1 CHI3L2 CH25H SETSIP APOC2 MNX1 GREM1 DERPC PIGZ SLC6A3 DDX52 SLC7A7
PLCB1 CIDEA FZD1 ADCY4 MEP1A RD3 TAS2R1 LRRN4CL CCND1 CABP4 LSMEM1 CFAP47 PPP1R27 CELF3 GZMM IGSF1 SAA4 KIF21A SPATA4 DDX4 CCDC198 ASB15 HTD2 ACP4 ADAMTS17
SLC22A24 FAM217B KCND2 NAP1L3 SYCE2 CBLIF AQP6 ATP5MGL CRTAM CD79A BTN1A1 CTXN3 HEATR9 OOSP1 DNAJA3 RNASE6 ANK2 ZNF616 HHIP TSPAN19 CLDN22 SPINT3 TASL MRLN GLOD5
STYXL2 WNT2 EFNA2 VMA21 TCF21 KDR LOC124903317 CCDC27 TPH1 FAT3 C4orf50 OPRM1 NRSN1 ROBO4 HIGD1C KCNQ5 TOMM20L SLC17A1 ACER1 LRRC61 ATP2B3 AKR1B15 DBH POLR1F DOK2
SNPH ERICH1 AWAT1 DLX6 PI4K2A GPAT2 ITGAD SRARP POU2AF1 CCDC43 CARD18 MUCL1 COL19A1 ABCC5 GUCY2D COL6A5 ECM1 PRR23A RNASE11 NF2 PTPN13 B4GALNT2 OTOP2 PCDHA11 LRG1
MUC13 TF CCR8 IL17REL DLX5 YTHDC2 UPB1 PTPN9 CYP8B1 BTBD16 PHOSPHO1 OR9H1 OR5H6 HNF1A SNTN TAS1R2 VPS13C FAM90A12 SGCA DAW1 KCNA3 STMN4 HBM CCDC83 GJB4
ARHGEF10L CLCNKB

Silenced gene: SYN1
